Organism: Homo sapiens
Source: Harmonizome dataset CMAP Signatures of Differentially Expressed Genes for Small Molecules
Set type: small molecule perturbation
Association: gene-small molecule associations by differential expression of gene following small molecule perturbation
Measurement: gene expression by microarray

Increased expression (99):
ADAMTS5, AGO4, APLP1, ARTN, ATP8A2, BAIAP3, BMP1, BTNL2, C1QL1, CA5B, CASP4, CCL27, CD3D, CDK18, CDO1, CERS4, CHRNG, CLCN4, CLCN6, CLEC3B, CLPS, COL5A2, CTSZ, CXCR2, CXCR4,
DEFB126, DGCR8, EHD1, EML2, EPM2A, FAXDC2, FCAR, FEZ1, FKRP, FOXI1, FRMD4B, FUT6, GK3, GP5, GPR153, GPR176, GRIN2B, GSK3A, H4C1, HCG4, HEXA-AS1, HEY2, HOXA1, HTR1F, IGFBP5,
IGLV3-19, IKZF1, IL23A, INE1, INKA2, ITPR1, KIFC3, KLF13, LECT2, LIMCH1, LTBP4, MAGEA12, MAP3K1, MEOX2, MMP25, MON2, MYL4, OAZ3, OR1G1, PHF7, PKNOX2, PLA2G4C, PLXNB3, PML, PPP5C,
PRX, PTAFR, R3HDM1, RAB14, RAB30, RGS12, RTN2, SLC14A2, SLC26A1, SLC5A2, SMIM14, SNTA1, SOAT2, SPART, SPTB, STATH, TBKBP1, TGM1, TMPRSS6, TNIK, TNPO2, TTC38, TTC39A, ZFP64

Decreased expression (96):
- A1CF (APOBEC1 complementation factor)
- ABL2 (ABL proto-oncogene 2, non-receptor tyrosine kinase)
- ADAM23 (ADAM metallopeptidase domain 23)
- AGMAT (agmatinase (putative))
- AP1S1 (adaptor related protein complex 1 subunit sigma 1)
- AUTS2 (activator of transcription and developmental regulator AUTS2)
- BMP10 (bone morphogenetic protein 10)
- C22orf46P (chromosome 22 open reading frame 46, pseudogene)
- C3orf18 (chromosome 3 open reading frame 18)
- CA5BP1 (carbonic anhydrase 5B pseudogene 1)
- CDKN2D (cyclin dependent kinase inhibitor 2D)
- CNTN1 (contactin 1)
- COPZ2 (coat protein complex I subunit zeta 2)
- CORO7 (coronin 7)
- CPA4 (carboxypeptidase A4)
- CRELD1 (CRELD disulfide isomerase 1)
- DGCR11 (DiGeorge syndrome critical region gene 11)
- DNAJA4 (DnaJ heat shock protein family (Hsp40) member A4)
- EMSY (EMSY transcriptional repressor, BRCA2 interacting)
- FAM30A (family with sequence similarity 30 member A)
- FGGY (FGGY carbohydrate kinase domain containing)
- GABRR2 (gamma-aminobutyric acid type A receptor subunit rho2)
- GCNT2 (glucosaminyl (N-acetyl) transferase 2 (I blood group))
- GMPR (guanosine monophosphate reductase)
- GPRIN2 (G protein regulated inducer of neurite outgrowth 2)
- GRB7 (growth factor receptor bound protein 7)
- GUSBP3 (GUSB pseudogene 3)
- H2AC13 (H2A clustered histone 13)
- H2BC4 (H2B clustered histone 4)
- HAMP (hepcidin antimicrobial peptide)
- HOXA4 (homeobox A4)
- HS3ST3A1 (heparan sulfate-glucosamine 3-sulfotransferase 3A1)
- HSPB6 (heat shock protein family B (small) member 6)
- IFNA14 (interferon alpha 14)
- IFT140 (intraflagellar transport 140)
- IL22 (interleukin 22)
- INPP5J (inositol polyphosphate-5-phosphatase J)
- IRF2BP1 (interferon regulatory factor 2 binding protein 1)
- ITGA10 (integrin subunit alpha 10)
- KANSL1L (KAT8 regulatory NSL complex subunit 1 like)
- KIR2DS1 (killer cell immunoglobulin like receptor, two Ig domains and short cytoplasmic tail 1)
- KLHL25 (kelch like family member 25)
- KRT24 (keratin 24)
- LARP6 (La ribonucleoprotein 6, translational regulator)
- LMO2 (LIM domain only 2)
- LRRC20 (leucine rich repeat containing 20)
- LTBP2 (latent transforming growth factor beta binding protein 2)
- MYLK (myosin light chain kinase)
- NKX3-2 (NK3 homeobox 2)
- NME5 (NME/NM23 family member 5)
- NPIPB3 (nuclear pore complex interacting protein family member B3)
- OR1D2 (olfactory receptor family 1 subfamily D member 2)
- PAIP2B (poly(A) binding protein interacting protein 2B)
- PCDHA9 (protocadherin alpha 9)
- PCDHGB5 (protocadherin gamma subfamily B, 5)
- PDE6B (phosphodiesterase 6B)
- PLEKHF1 (pleckstrin homology and FYVE domain containing 1)
- PMCHL1 (pro-melanin concentrating hormone like 1 (pseudogene))
- PPARG (peroxisome proliferator activated receptor gamma)
- PPP1R3C (protein phosphatase 1 regulatory subunit 3C)
- PRELID3A (PRELI domain containing 3A)
- PRRG1 (proline rich and Gla domain 1)
- PSKH1 (protein serine kinase H1)
- PTPN14 (protein tyrosine phosphatase non-receptor type 14)
- QPCTL (glutaminyl-peptide cyclotransferase like)
- RAD54L2 (RAD54 like 2)
- RANGRF (RAN guanine nucleotide release factor)
- RNF126P1 (ring finger protein 126 pseudogene 1)
- SEMA6D (semaphorin 6D)
- SERPINA5 (serpin family A member 5)
- SIX1 (SIX homeobox 1)
- SLC17A2 (solute carrier family 17 member 2)
- SLC20A2 (solute carrier family 20 member 2)
- SLC3A1 (solute carrier family 3 member 1)
- STARD3 (StAR related lipid transfer domain containing 3)
- SYCP2 (synaptonemal complex protein 2)
- TAB1 (TGF-beta activated kinase 1 (MAP3K7) binding protein 1)
- TAF4B (TATA-box binding protein associated factor 4b)
- TGFBR1 (transforming growth factor beta receptor 1)
- THRAP3 (thyroid hormone receptor associated protein 3)
- TM6SF1 (transmembrane 6 superfamily member 1)
- TMEM121 (transmembrane protein 121)
- TMEM242 (transmembrane protein 242)
- TNFRSF11A (TNF receptor superfamily member 11a)
- TRABD (TraB domain containing)
- TRPV6 (transient receptor potential cation channel subfamily V member 6)
- UBXN6 (UBX domain protein 6)
- VPS50 (VPS50 subunit of EARP/GARPII complex)
- WDCP (WD repeat and coiled coil containing)
- WDR25 (WD repeat domain 25)
- WNT10B (Wnt family member 10B)
- XYLT1 (xylosyltransferase 1)
- ZNF136 (zinc finger protein 136)
- ZNF329 (zinc finger protein 329)
- ZNF711 (ZFX family zinc finger ZNF711)
- ZNF767P (zinc finger family member 767, pseudogene)

Gene set: suxibuzone-6065
